BRD-A58564983_-666_HEPG2_6.0_h_10.0_um
Homo sapiens, Harmonizome dataset LINCS L1000 CMAP Signatures of Differentially Expressed Genes for Small Molecules

Set type: small molecule perturbation
Association: gene-small molecule associations by differential expression of gene following small molecule perturbation
Measurement: gene expression by L1000 assay

Increased expression (94):
- NR4A1 (nuclear receptor subfamily 4 group A member 1)
- NEFH (neurofilament heavy chain)
- 1060P11.3
- NBPF10 (NBPF member 10)
- FNDC3B (fibronectin type III domain containing 3B)
- ENC1 (ectodermal-neural cortex 1)
- MAFF (MAF bZIP transcription factor F)
- XBP1 (X-box binding protein 1)
- NFE2L2 (NFE2 like bZIP transcription factor 2)
- ATF4 (activating transcription factor 4)
- SLC39A8 (solute carrier family 39 member 8)
- RELB (RELB proto-oncogene, NF-kB subunit)
- MDK (midkine)
- NR4A2 (nuclear receptor subfamily 4 group A member 2)
- DMXL2 (Dmx like 2)
- CXCL8 (C-X-C motif chemokine ligand 8)
- ATP2B1 (ATPase plasma membrane Ca2+ transporting 1)
- DDIT4 (DNA damage inducible transcript 4)
- MCL1 (MCL1 apoptosis regulator, BCL2 family member)
- TNFAIP2 (TNF alpha induced protein 2)
- VEGFA (vascular endothelial growth factor A)
- SNAP25 (synaptosome associated protein 25)
- WT1 (WT1 transcription factor)
- SFRP4 (secreted frizzled related protein 4)
- IER3 (immediate early response 3)
- ARHGEF2 (Rho/Rac guanine nucleotide exchange factor 2)
- SELENBP1 (selenium binding protein 1)
- IL6ST (interleukin 6 cytokine family signal transducer)
- TNFAIP3 (TNF alpha induced protein 3)
- MAP1LC3B (microtubule associated protein 1 light chain 3 beta)
- COL4A5 (collagen type IV alpha 5 chain)
- BTG1 (BTG anti-proliferation factor 1)
- JUNB (JunB proto-oncogene, AP-1 transcription factor subunit)
- SLC16A1 (solute carrier family 16 member 1)
- OGFRL1 (opioid growth factor receptor like 1)
- SAT1 (spermidine/spermine N1-acetyltransferase 1)
- IRF1 (interferon regulatory factor 1)
- HERPUD1 (homocysteine inducible ER protein with ubiquitin like domain 1)
- DAPK1 (death associated protein kinase 1)
- EGR3 (early growth response 3)
- CYTIP (cytohesin 1 interacting protein)
- IFRD1 (interferon related developmental regulator 1)
- ASNS (asparagine synthetase (glutamine-hydrolyzing))
- DNAJB9 (DnaJ heat shock protein family (Hsp40) member B9)
- SLC7A11 (solute carrier family 7 member 11)
- BASP1 (brain abundant membrane attached signal protein 1)
- NR4A3 (nuclear receptor subfamily 4 group A member 3)
- PCK2 (phosphoenolpyruvate carboxykinase 2, mitochondrial)
- PER1 (period circadian regulator 1)
- SEC31A (SEC31 homolog A, COPII component)
- FOXO3 (forkhead box O3)
- RIPK2 (receptor interacting serine/threonine kinase 2)
- CTH (cystathionine gamma-lyase)
- NIBAN1 (niban apoptosis regulator 1)
- TBL1X (transducin beta like 1 X-linked)
- SIK1 (salt inducible kinase 1)
- MSLN (mesothelin)
- SIAH2 (siah E3 ubiquitin protein ligase 2)
- LTF (lactotransferrin)
- GADD45B (growth arrest and DNA damage inducible beta)
- HBEGF (heparin binding EGF like growth factor)
- PPP1R15A (protein phosphatase 1 regulatory subunit 15A)
- NT5E (5'-nucleotidase ecto)
- JUN (Jun proto-oncogene, AP-1 transcription factor subunit)
- SOX9 (SRY-box transcription factor 9)
- SLC2A3 (solute carrier family 2 member 3)
- PRSS21 (serine protease 21)
- CXCL3 (C-X-C motif chemokine ligand 3)
- FOSL2 (FOS like 2, AP-1 transcription factor subunit)
- ICAM1 (intercellular adhesion molecule 1)
- MYC (MYC proto-oncogene, bHLH transcription factor)
- FTH1 (ferritin heavy chain 1)
- FOSB (FosB proto-oncogene, AP-1 transcription factor subunit)
- NUPR1 (nuclear protein 1, transcriptional regulator)
- CXCL2 (C-X-C motif chemokine ligand 2)
- EGR1 (early growth response 1)
- GABPB1 (GA binding protein transcription factor subunit beta 1)
- PTX3 (pentraxin 3)
- S100P (S100 calcium binding protein P)
- DDIT3 (DNA damage inducible transcript 3)
- PIR (pirin)
- ABCG2 (ATP binding cassette subfamily G member 2 (JR blood group))
- LMO4 (LIM domain only 4)
- NFIL3 (nuclear factor, interleukin 3 regulated)
- PLOD2 (procollagen-lysine,2-oxoglutarate 5-dioxygenase 2)
- ATF3 (activating transcription factor 3)
- RIOK3 (RIO kinase 3)
- SOD2 (superoxide dismutase 2)
- BHLHE40 (basic helix-loop-helix family member e40)
- CHIC2 (cysteine rich hydrophobic domain 2)
- MTHFD2 (methylenetetrahydrofolate dehydrogenase (NADP+ dependent) 2, methenyltetrahydrofolate cyclohydrolase)
- CA2 (carbonic anhydrase 2)
- NFKBIA (NFKB inhibitor alpha)
- HLA-DQA1 (major histocompatibility complex, class II, DQ alpha 1)

Decreased expression (46):
- TUSC3 (tumor suppressor candidate 3)
- CALD1 (caldesmon 1)
- CDC25B (cell division cycle 25B)
- SNX7 (sorting nexin 7)
- PRR7 (proline rich 7, synaptic)
- ACTA2 (actin alpha 2, smooth muscle)
- PSMB8 (proteasome 20S subunit beta 8)
- ASPH (aspartate beta-hydroxylase)
- MAPK13 (mitogen-activated protein kinase 13)
- CXCL14 (C-X-C motif chemokine ligand 14)
- TM4SF1 (transmembrane 4 L six family member 1)
- TFPI2 (tissue factor pathway inhibitor 2)
- CD24 (CD24 molecule)
- S100A2 (S100 calcium binding protein A2)
- CADM1 (cell adhesion molecule 1)
- INHBB (inhibin subunit beta B)
- TCF4 (transcription factor 4)
- COL3A1 (collagen type III alpha 1 chain)
- S100A8 (S100 calcium binding protein A8)
- POSTN (periostin)
- S100A10 (S100 calcium binding protein A10)
- SPARC (secreted protein acidic and cysteine rich)
- SOX11 (SRY-box transcription factor 11)
- GJA1 (gap junction protein alpha 1)
- DKK3 (dickkopf Wnt signaling pathway inhibitor 3)
- GNAS (GNAS complex locus)
- CRYBG1 (crystallin beta-gamma domain containing 1)
- PXMP2 (peroxisomal membrane protein 2)
- FABP4 (fatty acid binding protein 4)
- PIK3C2B (phosphatidylinositol-4-phosphate 3-kinase catalytic subunit type 2 beta)
- TIMP3 (TIMP metallopeptidase inhibitor 3)
- RPS6KA1 (ribosomal protein S6 kinase A1)
- AQP1 (aquaporin 1 (Colton blood group))
- RGS5 (regulator of G protein signaling 5)
- FHL1 (four and a half LIM domains 1)
- NFIB (nuclear factor I B)
- CXCL12 (C-X-C motif chemokine ligand 12)
- PKIA (cAMP-dependent protein kinase inhibitor alpha)
- PLK1 (polo like kinase 1)
- TACSTD2 (tumor associated calcium signal transducer 2)
- ADH1B (alcohol dehydrogenase 1B (class I), beta polypeptide)
- EFEMP1 (EGF-like fibulin extracellular matrix protein 1)
- ALOX5 (arachidonate 5-lipoxygenase)
- CAMK2N1 (calcium/calmodulin dependent protein kinase II inhibitor 1)
- ITGB1BP1 (integrin subunit beta 1 binding protein 1)
- ADIRF (adipogenesis regulatory factor)
